# CPC016 A375 6H-rimexolone-10.0

Organism: Homo sapiens
Source: Enrichr library LINCS L1000 Chem Pert
Set type: genes differentially expressed after treatment with a drug or compound
Resource: https://clue.io/

Up-regulated or higher (10):
CPS1 AP3S2 ADH5 HSPH1 ASMT ATXN7L1 IGHM CPS1-IT1 SBSPON STX1A

Down-regulated or lower (6):
ARHGAP28, BHLHE40, BNC2, DNASE1L1, GPR65, KAT8
